# CPC001 VCAP 24H-arp 101-10.0

Organism: Homo sapiens
Source: Enrichr library LINCS L1000 Chem Pert
Set type: genes differentially expressed after treatment with a drug or compound
Resource: https://clue.io/

Up-regulated or higher (43):
- APIP (APAF1 interacting protein)
- ERLIN1 (ER lipid raft associated 1)
- PSMC6 (proteasome 26S subunit, ATPase 6)
- PSMA7 (proteasome 20S subunit alpha 7)
- CCDC92 (coiled-coil domain containing 92)
- GHR (growth hormone receptor)
- SPAG7 (sperm associated antigen 7)
- CBLL1 (Cbl proto-oncogene like 1)
- CCNA2 (cyclin A2)
- AKT1 (AKT serine/threonine kinase 1)
- RFX1 (regulatory factor X1)
- ARHGAP33 (Rho GTPase activating protein 33)
- FN1 (fibronectin 1)
- CDHR1 (cadherin related family member 1)
- CD74 (CD74 molecule)
- AASS (aminoadipate-semialdehyde synthase)
- ITIH3 (inter-alpha-trypsin inhibitor heavy chain 3)
- SNCA (synuclein alpha)
- SYNGR3 (synaptogyrin 3)
- PTPRF (protein tyrosine phosphatase receptor type F)
- NKAPD1 (NKAP domain containing 1)
- XBP1 (X-box binding protein 1)
- PTK2B (protein tyrosine kinase 2 beta)
- HSD17B11 (hydroxysteroid 17-beta dehydrogenase 11)
- KAT7 (lysine acetyltransferase 7)
- GRN (granulin precursor)
- KHDRBS3 (KH RNA binding domain containing, signal transduction associated 3)
- HSPH1 (heat shock protein family H (Hsp110) member 1)
- ARHGAP22 (Rho GTPase activating protein 22)
- CDKN2D (cyclin dependent kinase inhibitor 2D)
- ACVR1 (activin A receptor type 1)
- RBM15B (RNA binding motif protein 15B)
- RRP8 (ribosomal RNA processing 8)
- DPF2 (double PHD fingers 2)
- SORBS3 (sorbin and SH3 domain containing 3)
- GPER1 (G protein-coupled estrogen receptor 1)
- PRY (PTPN13 like Y-linked)
- APOE (apolipoprotein E)
- ADH5 (alcohol dehydrogenase 5 (class III), chi polypeptide)
- GREM2 (gremlin 2, DAN family BMP antagonist)
- EDDM3B (epididymal protein 3B)
- CD55 (CD55 molecule (Cromer blood group))
- NPR2 (natriuretic peptide receptor 2)

Down-regulated or lower (11):
- OXCT1 (3-oxoacid CoA-transferase 1)
- IGSF3 (immunoglobulin superfamily member 3)
- EFCAB14 (EF-hand calcium binding domain 14)
- CXCR5 (C-X-C motif chemokine receptor 5)
- TIMM17B (translocase of inner mitochondrial membrane 17B)
- ZMYM2 (zinc finger MYM-type containing 2)
- AOX1 (aldehyde oxidase 1)
- BEX4 (brain expressed X-linked 4)
- SHTN1 (shootin 1)
- SLF2 (SMC5/6 complex localization factor 2)
- NR0B2 (nuclear receptor subfamily 0 group B member 2)
